# Prdm15 Lymphomagenesis Transcriptionally Rewiring GSE116906 1

Organism: Mus musculus
Source: Enrichr library RNAseq Automatic GEO Signatures Mouse
Set type: genes differentially expressed between conditions of a GEO RNA-seq study

Up-regulated or higher (250):
Gpat3, Arrdc3, GM10719, Abca9, Cd300lf, Isyna1, Pcdhga3, Lima1, Fut7, Ubb-ps, Lrp11, Scamp5, Plekhg1, Gdf15, Sh2b2, Inpp4b, Gm14359, Gimap4, Rag1, Capg, Osbpl3, Mfhas1, Rusc2, Aif1, Dnajb14,
Ahnak2, GM10718, Prkx, Ddx21, Mvb12b, Txnrd1, Poglut3, Agap1, Gm7418, Hspd1, Pam, Mob1b, Wipi1, Ikzf2, Tspan17, Fbxo32, Tut7, Csf2ra, Lcp2, Apol7e, Gpr157, Tgfbr2, Aldh1l1, F10, Dpp7,
Nadk, Samd4, Sgk1, Ptgir, Ms4a6c, Rhov, Lsm2, Cdk17, Syndig1l, Sowahc, Gbp2, Gfm1, Ncf1, Irak2, Rab5a, Specc1, Abcb1a, Gsap, Tmem221, Cdk18, Ifit3, Slc11a2, Zfp781b, Cd200, Peli2,
Slc25a20, Tbl1xr1, Kcnj2, Mmp19, Fanca, Tnfrsf11a, Kifc3, Cdkl2, Hspe1, Colec12, Tsku, Trpc2, Pparg, Fabp3, Bpnt1, Mief2, Orc2, Slc43a2, Pon2, BC022687, Bysl, Fmn1, Ms4a7, Cadm1, Aoah,
Reps2, Gm15542, Lair1, Nlrp2, Epas1, Ptges3, Ftl1, Cd59a, Vcpkmt, Hebp1, Rgmb, Slc35b1, Plac8, Itga5, Pald1, Gm18588, Mical2, Cplx2, Prxl2b, Nab2, Tsc22d1, Gpr68, Vps37a, Pdgfb, Sh3pxd2b,
Itgb5, Slfn5, Lgmn, Arhgap6, P2rx4, GM10715, Galm, Marchf1, Ptgfrn, Cds1, C1qtnf6, Alpl, Hyal1, Pcdhb16, Clcn7, Hmox1, As3mt, Rexo2, Gm7332, Pdgfc, Tanc2, Ola1, Dgka, GM21738, Slc41a3,
Emp2, Coq10b, Cttnbp2nl, Adgb, Rps12l1, Gns, Tmt1a, Egr2, Nhsl3, GM17535, Ms4a6d, Fam217b, Sqor, Ptges3-ps, Frmd4b, Phf11a, Sumf1, Rora, Adgrg6, Gclm, Ppm1h, Kmt5a, Gm45147, Hspa4, Ms4a6b,
Zfp503, Ccl9, Dhx29, Rhoj, Cnrip1, Cpt1a, GM10800, Dpep2, Abhd5, GM11168, Pop1, Pfn2, Cd274, Niban2, Snx7, Morn4, Rab11fip5, Cacna1e, Mamld1, Ttc12, Fcrl1, Sir2l1, Prune2, Col1a2, Npm2,
Eya4, Prdm1, Slc26a11, Speg, Slc35f6, Kpna4, Rai14, GM10717, Apod, Ptafr, Cd83, 6430548M08Rik, Fth1, Pid1, GM10801, Raph1, Bbln, Gbp6, Nsg2, Arl5c, Adra1a, Tmem106b, Gprin3, Tent5c, Dnase2a,
Serpina3g, Epb41l1, Usp3, Cotl1, Gm16204, Casp4, Best1, GM10720, Iigp1c, Serpinb8, Tax1bp1, Mtus1, Nol10, Gsn, Shisa9, Fzd1, Cmtm8, Ctss, Pno1, 4833439L19Rik, Gm10221, Slc36a4, Cs, Card19, Itga1

Down-regulated or lower (250):
2610318N02Rik, Aacs, Acly, Acp6, Acsl3, Adgrl1, Ak4, Aldoa, Aldoc, Alkbh5, Ankrd23, Ankzf1, Arhgap15, Arhgap33, Arid1a, Ash1l, Atad1, B9d1, Bnip3, Bnip3l, Bsg, CAAA01147332.1, Cbln2, Ccdc28b, Ccdc40,
Ccdc57, Cd244a, Cd248, Cenpu, Cep128, Cic, Cited2, Clcn3, Clic4, Clic5, Clybl, Cope, Cox4i2, Cox7a1, Cpsf3, Cux1, Cyp51, Ddah2, Ddit4, Deaf1, Dennd6b, Dhcr7, Dync2h1, E2f2, Egln1,
Egln3, Ehbp1l1, Eno1, Epm2aip1, Eps15, Ero1a, Exoc4, Exosc6, Faah, Fam162a, Fau, Fdps, Foxk1, Fus, FUT10, Fzd5, Galk1, Gapdh, Gapdh-ps16, Gbe1, Gfod1, Gm10359, Gm10644, Gm12070, Gm12416,
Gm12671, Gm12918, Gm13285, Gm15580, GM15662, Gm21992, Gm4149, Gm4294, GM43738, Gm4691, Gm4735, Gm5537, Gm5641, Gm5921, Gm6316, Gm6560, Gm7336, Gpi1, Grhpr, Gys1, H1f10, H1f2, H1f4, H2ac10, H2ac12,
H2ac13, H2ac18, H2ac19, H2ac20, H2ac7, H2bc13, H2bc22, H3c10, H3c11, H3c13, H3c15, H3c2, H3c3, H3c7, H4c14, H4c18, H4c4, H4c6, H4c8, H4c9, Haao, Hbb-bt, Hdac10, Hectd4, Higd1a,
Hmces, Hmgcs1, Hs3st1, Idi1, Idi1-ps1, Ift140, Ift81, Igf1r, Insr, Ints10, Isoc2b, Itgb3bp, Itpr2, Katnip, Kcnq5, Kdm3a, Kmt2a, Kmt2c, Kmt2d, Lactb, Ldha, Ldlr, Leng8, Lonp1, Lrp5,
Lsm7, Lss, Macrod1, Maml3, Man1c1, Mapk8ip3, Matk, Mgarp, Mif, Mki67, Mplkip, Mrm1, Mvd, Mvk, Mycbp2, Narf, Ncapd2, Ncaph2, Ndufv3, Nipsnap2, Nsdhl, Oxct1, P4ha1, Pafah1b3, Pcyt2,
Pdk1, Pfkl, Pfkm, Pfkp, Pgam1, Pgam1-ps2, Pgk1, Pgk1-rs7, Pgm2, Pim3, Pkm, Pla2g4b, Plxna3, Pmvk, Potefam3e, Ppme1, Ppp2r5b, Ppp6r2, Prelid1, Prickle1, Pycr2, Rapgefl1, Rara, Rasl10a, Rbpj,
Rere, Rhbdl1, Rhoq, Rpl15-ps3, Rpl17-ps5, Rpl22l1, Rplp0-ps1, Rps13-ps2, Rps13-ps4, Rps25-ps1, Rsph9, Rufy2, Scarb1, Scd1, Scd2, Selenbp1, Sft2d3, Shisa8, Slc16a3, Slc30a9, Slc35b2, Slc37a4, Slpi, Snx25, Acat2,
Spidr, Srebf2, Stk25, Syvn1, Tcf20, Tjp3, Tk1, Tnrc18, Tpi1, Trappc6a, Tspan32, Tspoap1, Ttll5, Tuba1a, Usp11, Vps13b, Vps16, Wdr90, Zfp382, Zfp395, Zfp523, Zfp609, Zfp704, Zmiz1, Zmym3

Study: GSE116906
